Silenced gene: SLC38A4
Species: Homo sapiens
Database: CM4AI KOLF21J CRISPRi Gene Perturbation Atlas, Harmonizome

Up-regulated genes (238):
AKR1B15, CLCF1, GBP6, CCDC198, FGB, GRTP1, PDZD9, GLIPR1L2, THUMPD2, SPATA22, PRNP, PKDREJ, DLX3, LIM2, FRMPD1, CSF2RA, CABP7, CDCA7L, TGM6, TEX12, VWA3B, KCNA7, CFAP53, SPG11, SLCO5A1,
TF, USP9X, DOK7, CRYBB1, TEX13C, CYP4F22, TDRD15, TMC8, KLHL6, ADAM29, LOC124902436, FAAH, HMX2, NOTCH2NLB, IZUMO4, NATD1, CAMK1D, MISP, LOC124900192, TEX101, TXNDC8, PDE4B, GPR142, ELAVL4, ZNF503,
RHCG, MPI, CCDC184, SLC5A4, TMEM119, FGF7, GRSF1, CHRND, SACK1D, CYS1, PCARE, TRIP4, FGG, STX11, CDH10, TGM5, SERTM2, IP6K3, OR2D2, ICOS, RHCE, TMEM176A, KCNK7, GPR55, FRG2C,
SSTR3, CDSN, IL9R, INTS12, GK3, C17orf67, LOC107986837, RBM24, SPINK1, CMTR2, NPAS3, MIA, DNAJC5, HLA-DQA1, DNAAF8, GREM1, ABTB1, FBXO40, BSPRY, ARHGAP17, PNLIPRP1, HIGD2B, CFI, OR4F17, ACOT2,
TNFSF9, SNTN, NTN5, KCNMB1, TM6SF1, OVGP1, METTL8, GLUD2, SAP30L, CDCA5, MAP3K7CL, CATSPER2, CD38, THPO, HAO2, DIO3, DLEU7, NPFF, CSTL1, PAX5, MC5R, NPIPB2, FAM221B, IGFL3, ACE2,
NPBWR1, PLAT, DOK3, CH25H, PCDHGA3, GPRC5A, SERPINB7, IL12A, SEC16A, KLK2, PROCA1, PEA15, BHLHE40, ST6GALNAC1, WNT10B, LOXHD1, STAT1, S100A14, CADM2, OTOGL, MFSD6L, FGD2, LRRC73, SPMIP9, VRK3,
VWA7, LTB4R2, OSTN, RRAD, GPAT3, SLC22A8, ISM2, GPR37L1, LCN15, ATXN7L1, OTOF, CHRNB2, CAPN14, ZNF396, FGR, ERGIC2, PLPPR4, ANGPTL3, WBP2NL, IL31RA, CYP2C19, LURAP1L, SLITRK6, CHRD, VSIR,
PSTPIP1, GORAB, GOLGA8R, HNRNPH2, LEP, SLC36A2, TMPRSS3, LPAR5, ACKR2, BEST3, RAG1, KLHDC8A, SLX1A, GPR12, GRIN1, GABRR3, PPEF1, TMT1B, CXCL16, HP, CEP85L, CX3CL1, TMEM14A, ANKRD2, EPS8L1,
EFCAB3, KCNA5, VEGFD, KCNAB1, CD37, OR6C1, COLEC10, TKTL1, IFT80, HSD11B1, C6orf58, NKX6-1, MYO1G, GATA4, LKAAEAR1, ANKMY2, NT5C1B, CDCP2, BRICD5, LIPJ, CTC1, CENPVL3, IDH3G, PAGE4, BSDC1,
IL2RA, COMP, PRSS57, SPATA31H1, SPRY2, DUXB, ROPN1, SULT4A1, CCNY, EDAR, SULT1A2, OCA2, NHERF4
